CRCGN015_MCF10A_48H:P17
Homo sapiens, Harmonizome dataset Carcinogenome Chemical Perturbation Carcinogenicity Signatures

amsonic acid 33.52 um perturbation at 48 h in MCF10A (Carcinogenome)

Set type: small molecule perturbation
Association: gene-small molecule perturbation associations by differential expression of gene following small molecule perturbation
Measurement: gene expression by L1000 assay

Increased expression (10):
- MYLK (myosin light chain kinase)
- GRWD1 (glutamate rich WD repeat containing 1)
- AMDHD2 (amidohydrolase domain containing 2)
- HSD17B11 (hydroxysteroid 17-beta dehydrogenase 11)
- MCOLN1 (mucolipin TRP cation channel 1)
- SRC (SRC proto-oncogene, non-receptor tyrosine kinase)
- MAP2K5 (mitogen-activated protein kinase kinase 5)
- PNPLA6 (patatin like domain 6, lysophospholipase)
- ALX1 (ALX homeobox 1)
- XPC (XPC complex subunit, DNA damage recognition and repair factor)

Decreased expression (19):
MT2A, MT1X, DNAJA3, IGFBP7, KRT7, LOC127933115, POLR2I, PUDP, LPXN, SLBP, ENOPH1, COQ10B, MOSPD2, ENTPD1, TG, MT1E, ATG101, EEF1AKMT3, ACOT9
